Gene set: LJP006 LNCAP 24H-JW-7-24-1-1.11
Species: Homo sapiens
Database: Enrichr library LINCS L1000 Chem Pert
Set type: genes differentially expressed after treatment with a drug or compound
Resource: https://clue.io/

Up-regulated or higher (43):
ADIRF, ALDH1A3, ALDH5A1, ATP9A, BEX1, BEX4, BIK, CADM1, CFB, COL3A1, CPE, CRABP1, CXCL2, DKK3, EMP1, FNBP1, GDPD5, GJA1, IGFBP7, IL1R1, IRS2, KCNMA1, KRT19, KRT8, LCN2,
LGALS3BP, LTF, MMP9, MVP, OBSL1, P4HTM, PDGFD, PKP2, PLAU, PLXNA1, PTN, RASSF2, SPATA20, SYNJ2, TIAM1, TM4SF1, TOX, TPP1

Down-regulated or lower (78):
RHOB, ADGRG6, CCNF, CCR7, DDIT4, NUSAP1, UBE2C, MGP, OSBPL8, BUB1, FOXM1, CDCA3, EZH2, LPL, AUTS2, CEP55, TOP2A, KIF20A, HMGB2, H4C3, GARS1, TYMS, ARL6IP1, NETO2, DLGAP5,
IGFBP5, MOCOS, MELK, RRM2, FANCI, CDC20, CDCA8, TMEM45A, NGRN, NFIB, PCLAF, CENPE, TPX2, CENPU, TMEM47, DIO1, UBE2S, CENPA, IL7R, CIT, GTSE1, RNF128, NCAPG, MKI67, CXCL12,
CDC25B, CCNB2, KRT10, NTRK2, PRC1, APOBEC3B, GINS2, KIF4A, TACC3, BIRC5, CA12, CENPF, PLK1, CDKN3, LMNB1, HMMR, CCNA2, CDC45, PTTG1, PBK, HJURP, CDK1, ASPM, PBX3, PSAT1,
NEK2, KIF23, DEPDC1
